# CPC015 A375 6H-bithionate sodium-10.0

Organism: Homo sapiens
Source: Enrichr library LINCS L1000 Chem Pert
Set type: genes differentially expressed after treatment with a drug or compound
Resource: https://clue.io/

Up-regulated or higher (95):
ADCY2 ADCYAP1 ADH5 AKR1B1 ALDH3A2 ALDOB AMACR AP2S1 APEH APOE ARID5A ASMT ASRGL1 BAZ1B BCL2L14 C11orf71 C2CD5 C5 CBLL1 CCDC59 CCL25 CD40 CD6 CDH3 CDHR1
CEP76 CEP97 CFH CLDN7 COL8A2 CPA4 CPD CPED1 CROCC CYLD CYP2J2 CYP2W1 DAPK1 DICER1 DMP1 DTX3 EDA ENTREP3 EPOR EPS8 ERLIN1 EZH2 FBXO9 GAPDH GREM2
GRID2 GRIK1 GYS1 GZMB HSD17B11 INF2 ING1 ITGB3 JPT2 JUN KIF5C MAGOHB MAIP1 MARK1 MNAT1 NPBWR2 NPC1 NPEPL1 NR2F6 NRG1 PMP22 PMPCA PNLIPRP2 PRCP PRKAG2
PRY PTK2B RARB RBM15B REEP4 SIGLEC7 SLC27A3 SMNDC1 SNCA ST3GAL6 STXBP2 TCERG1 THAP11 UBE2C UBQLN2 VWA7 XPNPEP2 ZNF148 ZSWIM1 ZWINT

Down-regulated or lower (29):
- ADGRE5 (adhesion G protein-coupled receptor E5)
- ALDH3B1 (aldehyde dehydrogenase 3 family member B1)
- ALG6 (ALG6 alpha-1,3-glucosyltransferase)
- ANAPC5 (anaphase promoting complex subunit 5)
- ART3 (ADP-ribosyltransferase 3 (inactive))
- CASKIN2 (CASK interacting protein 2)
- CCND3 (cyclin D3)
- CEBPB (CCAAT enhancer binding protein beta)
- CIB2 (calcium and integrin binding family member 2)
- CLN3 (CLN3 lysosomal/endosomal transmembrane protein, battenin)
- CNOT6 (CCR4-NOT transcription complex subunit 6)
- CRB1 (crumbs cell polarity complex component 1)
- DSN1 (DSN1 component of MIS12 kinetochore complex)
- EAF2 (ELL associated factor 2)
- EDNRB (endothelin receptor type B)
- FAM53B (family with sequence similarity 53 member B)
- FGA (fibrinogen alpha chain)
- FZR1 (fizzy and cell division cycle 20 related 1)
- GRIN1 (glutamate ionotropic receptor NMDA type subunit 1)
- HFE (homeostatic iron regulator)
- ISL1 (ISL LIM homeobox 1)
- LHCGR (luteinizing hormone/choriogonadotropin receptor)
- NMT1 (N-myristoyltransferase 1)
- NRSN2 (neurensin 2)
- NTRK2 (neurotrophic receptor tyrosine kinase 2)
- PUS7L (pseudouridine synthase 7 like)
- PVR (PVR cell adhesion molecule)
- TASOR2 (transcription activation suppressor family member 2)
- USP22 (ubiquitin specific peptidase 22)
